Organism: Homo sapiens
Source: Enrichr library LINCS L1000 Chem Pert
Set type: genes differentially expressed after treatment with a drug or compound
Resource: https://clue.io/

Up-regulated or higher (25):
ADH5, AKIRIN2-AS1, ANK2, APEH, ARID1A, BABAM2, BLOC1S1, CACNA1I, CAPNS1, CRB1, DDX52, DHRS12, EID1, EP300, FBXL6, GNAI3, GTF2E2, HCG4B, HESX1, HFE, NRF1, PCM1, PTK2B, RRN3, TMEM267

Down-regulated or lower (32):
- AASS (aminoadipate-semialdehyde synthase)
- ADCK2 (aarF domain containing kinase 2)
- AKR1B1 (aldo-keto reductase family 1 member B)
- APC2 (APC regulator of Wnt signaling pathway 2)
- ARHGAP28 (Rho GTPase activating protein 28)
- ASAP2 (ArfGAP with SH3 domain, ankyrin repeat and PH domain 2)
- ASPH (aspartate beta-hydroxylase)
- ATP6V1E1 (ATPase H+ transporting V1 subunit E1)
- BCR (BCR activator of RhoGEF and GTPase)
- C11orf71 (chromosome 11 open reading frame 71)
- CACNG5 (calcium voltage-gated channel auxiliary subunit gamma 5)
- CARMIL1 (capping protein regulator and myosin 1 linker 1)
- CCDC59 (coiled-coil domain containing 59)
- CCND2 (cyclin D2)
- CHD3 (chromodomain helicase DNA binding protein 3)
- DDX28 (DEAD-box helicase 28)
- DSP (desmoplakin)
- ELK4 (ETS transcription factor ELK4)
- HACL2 (2-hydroxyacyl-CoA lyase 2)
- HOMER2 (homer scaffold protein 2)
- HSPA1L (heat shock protein family A (Hsp70) member 1 like)
- IDH2 (isocitrate dehydrogenase (NADP(+)) 2)
- IFNGR1 (interferon gamma receptor 1)
- JPT2 (Jupiter microtubule associated homolog 2)
- LIMCH1 (LIM and calponin homology domains 1)
- NR4A3 (nuclear receptor subfamily 4 group A member 3)
- PRCP (prolylcarboxypeptidase)
- RGS2 (regulator of G protein signaling 2)
- SMNDC1 (survival motor neuron domain containing 1)
- TAFAZZIN (tafazzin, phospholipid-lysophospholipid transacylase)
- TSKU (tsukushi, small leucine rich proteoglycan)
- UBQLN2 (ubiquilin 2)

Gene list: CPC006 HA1E 6H-blebbistatin-40.0
